PDGFRA knockdown 96h A375
Homo sapiens, Enrichr library L1000 Kinase and GPCR Perturbations

Set type: genes differentially expressed after knockdown, knockout, mutation or overexpression of the named gene
Resource: https://clue.io/

Up-regulated or higher (300):
GPR3, ATP12A, SHOX, NPHP1, HPSE2, CYSLTR1, NR6A1, RPS6, RAD23A, AANAT, CYP2U1, C11orf58, PDCD1, H3C12, DRC11, HNF1A, GLYR1, MAP3K9, SLC6A20, FNDC11, PTTG2, NEU2, LOC100507164, TSPY1, SNW1,
HCRTR1, TRIM33, USP12, HNF4A, HYDIN, LINC00652, DLGAP2, DGCR5, TNIP2, ADCY1, MCF2, PRY, GPR31, EDC4, CSH2, C10orf95, FAM182B, SIGLEC8, SPACA1, ZNF549, DENND2D, GHRHR, ADGB, NFATC3, NEU3,
EYA3, XCR1, GRIP1, CSN3, CYP11B1, CSHL1, CROCCP3, SP3P, VPS53, TAAR2, LZTS1, ZNF221, HTT, EPS15L1, GARNL3, REST, HOXB8, MAX, PDPR, TRPC3, ZNF701, NSUN7, DKFZP434A062, OR6A2, FAM224A,
PPP2R3B, CAV3, PSMF1, ULK4, EPB41L5, EDA, GEMIN7, DIAPH3, PSG3, ERICH1, LCOR, CCDC57, ZNF43, TCP10L, RECQL5, POU3F4, ZNF287, H4C1, TRIM48, MICOS10P1, KIAA1549L, OR2C1, PAX4, RPL23AP32, YBX2,
AKIRIN2-AS1, H2AC18, DAB1, TAS2R3, LRRC40, L3MBTL1, TMEM94, RPS28, SLC14A2, CNIH3, MC1R, DNASE1L2, CDKL5, TPT1, POU3F1, NPAP1, GRIK3, OR11A1, EFNA2, POU6F1, CEP41, ADAM29, OR7A10, RNF126, OR1A2,
JAK3, H1-6, CHD2, TMEM186, GPR45, KRTAP5-9, GPR157, A4GNT, KSR1, OR7C1, TTC21B, LSM14B, CHD4, GNB3, BMP3, PGP, KCNA4, NIPAL3, ZNF362, ADAMTS7, AFF2, CLSPN, ZNF506, SLC2A4, H2BC15,
CRYBA2, ST8SIA3, BTD, IFNA1, APOBEC2, CRHR1, ADGRG3, SPDEF, TAF13, SDHD, OR2B6, NEUROG3, MYO7B, SCN11A, PPBPP2, DRD2, FAT1, MLNR, CSH1, TRMT61A, PRDM5, IGSF9B, ROPN1B, LRP2BP, TMSB4Y,
ERC1, KIR2DS3, DAPK3, TBC1D1, DENND6B, BTN2A3P, KLHL29, PFKFB4, SPTBN5, RHOT2, KPLCE, PRKACG, FSTL4, NEURL1, MKRN3, PARVA, SLC22A13, GRID2, STX18, RTN2, NXPH4, COL8A1, PRO2964, RAP1GAP, ATXN3L,
GRIN2C, TULP2, CPNE6, WDR55, IL1B, HTR4, INSRR, ZNF76, TRPM6, ASCL3, RPS20, IKBKE, KCNJ5, NR5A1, OR2H2, GATA2, AGFG2, SGCD, ALOXE3, RGR, DSPP, TSKS, ADARB2, PTPN6, SSTR3,
PIK3CG, CCKAR, CYRIB, PCDHGA10, NYX, PIK3C3, FAM110D, RUNX2, TEX13B, A4GALT, MIA2, PRL, ST20, DGKG, HTR7, CLOCK, HUS1, SCN2B, IFNW1, SPN, DRICH1, GPR173, S100A5, RASGRF1, TICAM1,
KCNA1, LOC100131532, LRRC41, RPS19, CLASP2, CDK13, LOC729164, TRPV5, GIPR, HSD17B14, AAMP, TRPM8, CFAP74, SARDH, NELFA, PCDHA9, ZSWIM1, OTOF, FAAP24, HCG4B, DAGLA, GJA9, SOX30, NTN3, OR1E1,
FAM66D, PAK6, MTNR1A, EXTL1, TTLL3, SMG6, DNAJC4, GSN-AS1, HLA-DRB6, GAL3ST4, ABCA11P, RHO, VENTXP1, RAX, KCNC1, KIAA1661, IL25, CDKN2D, TAS2R4, CLDN14, CBLC, LOC100294145, USP34, MTMR10, RGS6

Down-regulated or lower (300):
HIF1AN, BABAM1, XYLB, CD40LG, DNM1, SUPT7L, RRP1B, ZDHHC24, JPH3, PXN, SREBF2, USP19, LILRP2, MCAT, FKBP4, CCNJ, HERC4, MTSS2, DCAF1, MRM1, SLC6A9, C10orf88, MAPRE3, OPRM1, PRKD1,
PARVB, LGALS1, MCM3AP, PLA2G4A, TNK2, HDAC6, MTMR8, ARHGAP1, REEP5, ABCB9, METTL5, CS, TMF1, OR3A2, VPS41, FLT3LG, PRORP, TARBP2, SORBS3, AGPAT3, FZR1, AGXT, FLOT1, MAN1A2, CMAS,
ATP6V0A1, FBXL8, MAP2K5, PAXIP1, PIN4, DTX2, ONECUT1, PLIN2, TM9SF2, TUFM, CRYGD, RPS14, UQCRC2, PCCB, VCL, PMM2, RPS15A, CLEC16A, RXRB, ZNF235, BRMS1, LRRC8E, SRBD1, PRPSAP1, RPL23A,
NUDT13, CRYBB1, TAF1C, CIAO3, IL4, RMND5A, PPIEL, DNAJB12, ZNF668, SGCE, MFAP2, CIAPIN1, WNT1, MTERF4, OLFML3, MRPS14, RRAGA, LIG4, SLCO2B1, SNAPC5, NHLRC2, PF4V1, IGH, GABRG3, PSMA5,
SAP30, OR1F2P, MAGEA10, AURKB, VPS54, GPC1, ZKSCAN5, ASMTL, ATOSB, PPP2R5A, PHKB, TIGD6, DHX29, RPS10, MC2R, TOP3B, CPN2, MAPK14, TRPC7, GABPB1, STAMBP, GRM1, CHRD, C2CD5, URB1,
SCFD1, ATP5PO, USP49, TTPA, ZEB1, EIF2B3, RBM41, AVPR1A, RER1, DOLPP1, TLR6, CADM4, SDHB, GIN1, PAPOLB, NF2, TTC27, FETUB, ROBO1, MON2, BRWD1, MTMR4, SLC35A5, METTL8, GTF2E1,
ADM, CNNM3, RMND5B, ACTR1A, IL17RC, PYGO1, TLE1, DDB1, MFN1, ARIH2, ACTMAP, PRDM9, CDC20, DCAF8, SLC38A2, MIF, VPS39, IGLV6-57, RPN1, TRIO, NIT1, TLL1, ZDHHC14, DPYSL4, SPRY1,
CLCC1, CTAGE11P, VPS50, EGF, LPAL2, FARS2, STAU1, GALK2, GPR39, YEATS2, PGRMC1, MTMR3, PLEKHM1, RAD52, ZDHHC7, SIRAL2, TAS2R16, ZNF550, PLSCR4, OGFOD2, TRIP11, PSRC1, TKT, ATP2C1, ZNF343,
B4GALT6, COX10, RPL27, PACC1, UBXN2B, NAGA, ITSN1, E2F8, DFFA, RPS6KA6, UNC5C, PPP1R37, OCLM, RPL9, DST, HS3ST3B1, BTRC, CNNM2, NPY2R, SGK1, GBF1, TFIP11, LPAR6, ERCC3, RNF31,
MGAT5, LOC100130331, CCNF, VAX2, ASPH, CHRNB3, KLHL22, ZNF205-AS1, TBK1, SEC24C, GART, MAGT1, RBBP9, RPL41, NCOA3, MMP27, SLC9D1, PCYT1A, AKT2, ETFDH, ERCC6L, RNPEPL1, AKAP17A, IL17A, RPS3A,
FGF21, GPD2, TM9SF3, NCLN, ZBED4, RPL23, DYRK1A, NCAPD2, PCDHGB6, BORCS6, RHPN1-AS1, ART4, TMCO1, CHEK2, EXOSC2, ECH1, EEF1E1, POLR2J4, RHBDD3, TDRKH, PRUNE1, LMTK2, PHTF2, ABCD2, XIST,
RRP8, DHODH, TRIM3, PRR14, FAM149B1, MIOS, SLC12A4, SLC7A5, RRP12, XDH, SYMPK, PPCDC, NDUFB5, NFATC2IP, RBM19, SLC25A12, PANK4, PEG10, DLGAP1, LIMD1, LILRA5, RIN3, TUBGCP2, TBC1D10B, ZCCHC4
